Experiment: TP63 UNK HUMAN GSE20286 CREEDSID GENE 2452 DOWN
Species: Homo sapiens
Database: ChEA3 benchmark signatures
Content: genes that go down after a single transcription factor is knocked out, knocked down or overexpressed (GEO study)

Genes (330):
LAMC2, PMEPA1, CDC42EP1, SPRR1A, UPP1, PARPBP, OIP5, MCM5, FGFBP1, KLF4, CENPM, MMP28, XPOT, H2AZ1, CSRP2, CCNF, TK1, MORC4, H2AZ2, ARAP3, SLC43A3, PLK1, IFI16, EPN3, NUSAP1,
DLK2, NEIL3, PTPRZ1, AXL, PRC1, CDT1, TMEM41B, ADGRG1, SLC3A2, ADORA2B, SMC4, SNRPA, CCNE2, NDE1, FANCG, ZYX, FLRT2, HNRNPUL1, GSDME, RFC4, HAUS7, ARL6IP1, ETV4, LTBP2, SLC2A4RG,
CENPS, ZWINT, GNA15, HJURP, TPX2, DCK, SH2D2A, CKS1B, MICALL1, CTCFL, PITX1, SLC7A1, NREP, EVL, HMMR, CBS, SLC20A1, FOXM1, SLC7A5, FOSL1, ASAP2, TROAP, PHGDH, TNS4, TBL1XR1,
TBC1D2, LGALS7B, SLC1A5, MYO1B, SPC25, LSM2, CCNA2, XDH, PGAP4, RTEL1, RNASEH2A, FANCI, ITGA6, ZWILCH, ORC1, EFNB1, PSRC1, KIF20A, PBK, GTSE1, PDLIM7, RAB38, NCAPG2, TACC3, TRAF5,
DUSP7, PHLDA1, RACGAP1, TGFBI, ITGB4, TP53, CENPE, AURKA, CSF3, CCNB2, SKA1, TIMP3, TP63, SMAGP, PTTG1, POLE2, ASF1B, DTL, TRIP13, GLIPR1, RASL11B, FBXO5, TOMM34, CDC7, PLEK2,
HERPUD1, PXN, NETO2, GARS1, CDC45, ASPM, PLXNA2, TIPIN, CEBPG, ATAD2, MYBL2, KIZ, NEK2, UBE2C, OSMR, KCTD15, TNFRSF21, TTK, CKS2, RRM2, GINS1, PCK2, STEAP1, PKMYT1, TUBA4A,
CDC6, SLC6A9, FHL2, CPNE3, SPAG5, PTTG3P, MCM6, PLAT, TAGLN, NDC80, LMNB2, MCM7, MT1F, HS3ST3A1, SDC1, MCM10, FADS2, DEPDC1, RFC3, TGFB1I1, LAMB3, CCNA1, CORO1C, VLDLR, PFKP,
JAG1, GAS2L1, ASNS, CARS1, ITGB6, FAT2, DTYMK, THSD1P1, CKAP2, KIF18A, NSD2, SMC2, FLOT2, KIF18B, VSNL1, MED24, TREX2, MAPK13, FGFR3, TOP2A, HMGB1, BORA, TRIB3, SLC1A4, MCM3,
SERPINE1, NUP62CL, EXOSC8, AMIGO2, EIF4EBP1, FERMT1, RRM1, NUPR1, CHAC1, COL4A1, SERPINE2, KIF2C, NCAPG, SLC7A11, MCM2, CDCA3, REEP4, BHLHE40, KLF7, CIT, MAD2L1, CEP55, BUB1B, ST6GALNAC2, RCN1,
HELLS, TNNI2, ERI3, DEK, CENPF, NCAPD2, XBP1, NME4, FOXF2, ARHGDIB, HMGB2, PRIM1, SLC29A1, MOCOS, ECM2, KLF10, KIF21B, RAD51AP1, FEN1, CDC20, CCNB1, IGFBP7, S100A3, DENND2B, LTBP1,
MTHFD2, YARS1, ESRP1, FSCN1, PLAU, SLC2A9, BCAS4, COL4A2, PSAT1, NCAPH, CAMK2B, VCAN, ZBED2, NMU, ZFP36L2, SNAI2, CDK1, ESPL1, SHCBP1, BIRC5, HMGN2, DLGAP5, MRGBP, AURKB, SPCS3,
CENPA, TRMT11, MTHFD2L, PTPRE, IL4R, ANXA8, VDR, CD44, TUBGCP3, STC2, MYO19, UBE2S, RFC2, KIF11, FHOD3, MKI67, CDCA8, MELK, PSPH, EXO1, CAVIN3, PCLAF, HMGB3, KIF15, CDC25B,
EZH2, GINS2, ANGPTL4, TCOF1, TMEM109, LAMA3, LAD1, HMGA2, THBD, RIN2, TRMT5, KIF4A, CA12, DUSP6, KIF23, ECT2, TAF1A, SPRR1B, ACOX2, PIMREG, CDKN3, CDC25C, AARS1, DDX39A, NT5DC2,
CENPU, KIF14, EVI2B, GALNT1, LIPG
